K562 GANDOTINIB 1ΜM 24H
Homo sapiens, Enrichr library Sciplex Drug Perturbation Signatures 2025

Set type: genes differentially expressed after treatment with a drug or compound
Resource: https://jaspar.elixir.no/

Up-regulated or higher (499):
ABCC4 ABL1 ACAP2 ACER3 ACTN1 ACTR10 ACVR1 ADAMTS6 AFDN AFF1 AFTPH AHCYL2 AHI1 AK1 AK2 ANAPC5 ANK1 ANKRD17 ANKRD27 ANO10 AOPEP ARHGAP17 ARHGAP18 ARHGAP35 ARID1A
ARID3A ARPC2 ASCC1 ASH1L ASPH ATAD2 ATAD3B ATF6 ATP6V0A1 ATP6V0D1 ATP6V1H BACH2 BAG6 BCL2L13 BCR BEND7 BRINP3 BRIP1 BSG BTF3L4 BUB1 CALM1 CAMK2G CAMTA1 CAPNS1
CAVIN2 CBX3 CCDC125 CCDC32 CCT4 CDH12 CDK13 CHCHD3 CHPT1 CLASP1 CLSPN CLSTN1 CNNM2 CNOT10 CNTNAP2 COP1 COX4I1 COX6A1 COX7C CPEB3 CPEB4 CPQ CPSF2 CREB1 CREBBP
CTBP2 CTCF CTPS2 CTTN CUL5 CWC27 DCAF10 DCAF6 DENND1A DENND4A DFFA DGCR2 DGLUCY DIDO1 DIP2B DLGAP5 DMXL2 DNAJB6 DNAJC1 DNAJC5 DNAJC7 DOCK9 DSG2 DSTYK DTL
DUT DYNLT1 E2F3 EFCAB14 EIF2AK4 EIF3B EIF3K EIF3M ELAVL1 EMC3 ENOX2 ENSA ERC2 EVI5 EXOC6 EZH2 FAF1 FAM135A FAM184A FANCA FASN FBXL12 FBXL20 FBXL4 FBXO11
FBXO17 FBXO22 FBXO28 FCHSD2 FGF13 FLNA FLNB FLNC FNBP1 FOXK2 FOXO3 FTH1 FTL FUBP3 FUS FYN GAB2 GABPB1 GANAB GCN1 GGA2 GHITM GLB1 GLG1 GLYR1
GMPR GNB1 GOLT1A GOSR1 GPALPP1 GPBP1L1 GRB10 GSE1 GSPT1 HACE1 HBG1 HBG2 HBZ HECTD1 HELZ HEPH HEXB HIPK2 HIRA HM13 HNRNPR HNRNPU HSD17B4 HSPA4 HSPA4L
IARS1 IGF2BP3 IMMP2L INTS7 JMJD1C JPT2 KCMF1 KCTD3 KDM2A KDM3A KEL KIF13A KIF13B KIF21A KIF4A KLHL18 KLHL8 KPNA6 KPNB1 KRT18 LARP1 LARP4B LCLAT1 LETMD1 LIN9
LMBR1 LMBRD1 LOC112694756 LRBA LRIG2 LRRC41 LRRFIP1 LSM14A LYN LYRM4 MACC1 MAP3K20 MAP3K4 MAP4 MAP4K3 MAP7 MAPK1 MARK3 MAST2 MAU2 MBOAT2 MBOAT7 MDH2 MECR MED27
MEIS2 METTL21A MFGE8 MIA3 MKNK2 MMAB MON2 MORF4L1 MRPS15 MRTFA MSH3 MTCH2 MTDH MTHFR MTMR9 MTR MUSK MVD MYO19 N4BP2L2 NACC1 NANS NAP1L1 NAP1L4 NBAS
NCALD NCAPD2 NCKAP1 NCLN NDUFS6 NDUFV3 NEDD4L NEMF NKTR NOC2L NOM1 NR6A1 NRF1 NRIP1 NSD2 NSD3 NSMCE2 NUCB1 NUCKS1 NUMB NUP188 ORAI2 PACS1 PAPOLA PARK7
PCBP2 PCMT1 PDAP1 PDE4A PDS5A PFN1 PHB2 PHF19 PHKB PHLPP1 PHTF2 PIBF1 PIGK PIKFYVE PIP4K2A PLK4 PNISR PNPLA2 POLG2 POTEF POU2F1 PPFIA1 PPIB PPIG PPIL2
PPP1R9B PPP2R2A PPP2R5C PRDX5 PRIMPOL PRKAA1 PRKAR2B PRKCI PRKCSH PRKDC PRNP PRRC2C PSMA5 PSMB2 PSMB7 PTBP1 PTH2R PTK2 PTPN7 PTPRA PUM2 PYDC1 RAB3GAP2 RAD18 RAP1B
RAPGEF1 RBM15 RBM25 RBMX RCSD1 RELCH RERE RHAG RIPK1 RLF RMDN3 RNF115 RNF138 RNF145 RNF168 RNF169 RNFT2 RPL10A RPL14 RPL19 RPL27 RPL27A RPL3 RPL31 RPL8
RPN2 RPS11 RPS19 RPS21 RPS3 RPS5 RPS6KC1 RPS8 RREB1 RSF1 RSRC2 SACM1L SAPCD2 SATB2 SCAF1 SCAF4 SCAND3 SEC31A SEC63 SECISBP2L SENP6 SEPTIN6 SERPINB9 SFPQ SGMS1
SIK3 SIPA1L3 SLC13A3 SLC25A36 SLC26A2 SLC38A1 SLC38A10 SLC39A6 SLC3A2 SLC43A3 SLC44A5 SLTM SMARCA5 SMC6 SMG5 SMG6 SMIM44 SMURF2 SND1 SNRNP200 SNRPB SNRPD2 SNX3 SNX8 SORD
SPIDR SRRM1 SRSF11 SRSF4 SSBP2 SSBP3 STAU2 STIM1 STK38 STK4 STX8 SUMF1 SUSD1 TACC3 TAMM41 TARS1 TBC1D5 TBCE TCF7L2 TCFL5 TET3 TFB1M TFDP2 TFPI TFR2
TFRC TGFB1 THADA THUMPD2 TMEM131 TMEM164 TMEM167A TMEM41A TMEM63B TMOD3 TNRC18 TNRC6A TP53BP1 TRAF3 TRAP1 TRIM44 TTC17 TTC3 TUBA1C TUBB TUSC3 TUT4 UBAP1 UBE2D2 UBE2D3
UBE2G1 UBR2 UBR5 UBXN4 UCK2 UGGT1 UNC13D UQCRH URB1 VAC14 VIM VKORC1L1 VPS29 VPS37A VPS45 VPS72 VPS8 VRK2 VWA8 VWDE WDPCP WDSUB1 XKR3 XPNPEP3 XRRA1
XXYLT1 YIPF5 YWHAB YWHAG YY1AP1 ZBTB7A ZCCHC4 ZDHHC14 ZEB2 ZFAND3 ZFAND6 ZFP64 ZFPM2 ZFYVE28 ZMYM4 ZNF106 ZNF143 ZNF280B ZNF586 ZNF714 ZNF81 ZNRF1 ZRANB3 ZZZ3

Down-regulated or lower (500):
AAGAB, AAK1, AARS1, ABL2, ACACA, ACBD3, ACLY, ACSL3, ACSS2, ADAMTS3, ADGRB3, ADGRV1, AFMID, AGAP1, AGFG1, AGO4, AGPAT3, AHCTF1, AIFM1, AIG1, AK8, AKAP8L, AKAP9, ALDH1A2, ANGPT1,
ANK3, ANKFY1, ANKRD11, ANKRD12, ANKS1A, ANTXR2, AP3D1, ARFGEF1, ARL15, ARL6IP6, ASCC3, ASH2L, ASPM, ASXL1, ASXL2, ATAD3A, ATF7IP2, ATG13, ATL2, ATP11A, ATP1A4, ATP2A2, ATXN7L1, AUH, AXIN1,
BCAS3, BCL2L1, BDP1, BMP2K, BRAF, BRWD1, BTBD9, BZW2, CASS4, CBFA2T3, CCDC12, CCDC47, CCDC57, CCDC82, CCNY, CCT3, CD2AP, CDC42BPA, CDC42BPB, CDC42SE2, CDCA8, CDK17, CDKAL1, CELF2, CENPC,
CENPE, CENPP, CEP152, CEP350, CEP83, CHD8, CHD9, CHORDC1, CLASP2, CLCN7, CLEC16A, CLINT1, CLIP1, CLTC, CMC4, CNKSR3, COLGALT2, CORO1B, CPEB1, CPED1, CPPED1, CRADD, CRKL, CRPPA, CSDE1,
CSNK1A1, CTSC, CUX1, DARS1, DCAF7, DCHS2, DDI2, DDX39B, DENND5A, DIAPH1, DIAPH3, DLGAP3, DNAH8, DNAJC10, DNAJC16, DNAJC2, DNAJC9, DNPEP, DOCK11, DOCK8, DTNBP1, DYNC2I1, ECPAS, EIF2AK1, EIF2S2,
EIF3A, EIF3E, EIF3I, EIF4G2, EIF4G3, EIF5B, ELOF1, ELOVL5, ELOVL6, ENOSF1, EPRS1, EPS15, ERP44, ESYT1, ETF1, ETV1, EXT1, EYA3, FAM117A, FAM13A, FAM13B, FAM168B, FAM171A1, FAM20B, FAM222B,
FANCD2, FASTKD1, FBXL13, FBXW8, FDFT1, FERMT3, FHIT, FNBP4, FNDC3A, FOXN2, FUCA2, GAPDH, GATD1, GDNF, GLMN, GNAS, GNPDA1, GOLGA2, GOLGA4, GOLGB1, GPAT3, GPCPD1, GPN3, GPR137, GRAP2,
H3-3B, HMBOX1, HMGCS1, HNRNPC, HNRNPD, HP1BP3, HPCAL1, HSP90AA1, HSP90AB1, HSP90B1, HSPA8, IDE, IFT140, IGF2BP2, IMMT, INTS11, INTS9, IREB2, ITCH, ITGB1, JAK1, JARID2, KANSL1, KCTD20, KDM3B,
KDM6A, KIF16B, KIF2A, KLHDC10, KMT2A, KMT2E, KMT5B, KNL1, KNTC1, LAMP2, LCMT1, LCORL, LDHA, LDLR, LRCH1, LRPPRC, LUC7L, MACF1, MAGI3, MAML2, MAN2A1, MAP3K2, MAP4K4, MAPK6, MARCHF3,
MARCHF6, MARK2, MBNL1, MBTD1, MCM9, MCUR1, MDC1, MED13, MED13L, MED15, MELK, MESD, MFAP3, MFN2, MFSD2B, MITF, MLEC, MLXIP, MOB1B, MOB3B, MORF4L2, MRPL48, MRPS27, MSI2, MTCL2,
MTFR1, MTG2, MTMR2, MTREX, MYB, MYO16, MYO1D, MYO3B, MYO6, MZT2A, NASP, NBR1, NCAM2, NCAPG, NCOR1, NCOR2, NELFA, NFATC2IP, NFATC3, NFIA, NGLY1, NIBAN1, NLK, NLN, NLRP1,
NMU, NOP58, NPM1, NR2F6, NRAS, NRDC, NUDT3, NUFIP2, NUP153, NUSAP1, OGDH, OSBP, P2RX1, P4HA1, PABPC1, PAN3, PARPBP, PBRM1, PCLAF, PCM1, PCSK6, PDE4DIP, PDE8A, PELI1, PEX14,
PHACTR2, PHC3, PIAS1, PIK3C2A, PKD1, PKP4, PLCL1, PLEKHA5, POC1B, POLK, POLR2J3, POM121, POM121C, PPARD, PPM1E, PPM1F, PPM1G, PPP1R12A, PPP4R1, PPP4R2, PPP4R3A, PRKCA, PRKCB, PROC, PRPF40B,
PRR16, PSMB1, PSMD11, PSMD5, PTBP2, PTGES3, PTP4A2, PTPN12, PTPN2, PTPRB, PUS7, PXDN, QSER1, R3HDM1, R3HDM2, RAB6A, RABGAP1L, RAD51B, RAD54L2, RBL1, RBM41, RBM6, RC3H2, RCC1, RDX,
RFWD3, RHOA, RIC1, RNF149, RO60, RORA, RPAP1, RPLP1, RPRD1A, RPTOR, RSRC1, RSRP1, RTN4, RUFY1, RUNX1, RUVBL1, SAFB, SAFB2, SCAP, SCD, SCG3, SCN9A, SEC11A, SEC13, SEMA3A,
SEMA4B, SENP5, SERPINA2, SETD5, SH3D19, SKAP2, SLC12A9, SLC16A1, SLC20A2, SLC25A1, SLC25A37, SLC2A3, SLC35F5, SLC39A11, SLC71A2, SLC7A11, SORCS1, SOS1, SOX6, SPCS3, SPRED1, SPTBN1, SQLE, SRBD1, SREBF2,
SRPK2, SSBP1, SSU72, ST3GAL2, ST6GAL1, ST8SIA6, STAG2, STARD3, STARD4, STAT5B, STAU1, STK24, STON2, STRBP, STRN, STT3B, STX2, STXBP5, SUCLG2, SUPT3H, SUPT6H, TAB2, TAF15, TAF1D, TAF2,
TAF4, TAOK1, TBC1D14, TCF20, TCF25, TEC, TEX10, TIMM44, TLE5, TM7SF3, TMED10, TMEM209, TMEM41B, TMEM50B, TMEM63A, TNFAIP8, TNFRSF10A, TNIK, TNIP1, TNKS2, TNPO2, TOP2A, TOR1AIP2, TPGS2, TPM3,
TPM4, TPR, TRA2A, TRAPPC9, TRPC4AP, TRPM7, TTC27, TUG1, UBE2R2, UBE3D, UBE4B, UBR4, UFD1, UNK, USP3, USP32, USP34, UTRN, VDAC1, VDAC2, VEZT, VHL, VMP1, VPS13D, WAPL,
WDR26, WDR3, WDR44, WSB1, WWOX, XPO1, YEATS2, YES1, YWHAQ, ZC3H13, ZC3H7B, ZC3HC1, ZCCHC14, ZCCHC7, ZFR, ZKSCAN1, ZMPSTE24, ZMYND8, ZNF346, ZNF407, ZNF621, ZNF644, ZNF83, ZNF846, ZYG11B
